Econazole-43 mg/kg in Corn Oil-Rat-Liver-3d
Rattus norvegicus, Enrichr library DrugMatrix

Set type: genes differentially expressed in rat or human cells and tissues after a compound
Resource: https://ntp.niehs.nih.gov/drugmatrix/

Up-regulated or higher (280):
Aadac, Abhd14b, Abtb2, Acaa2, Acad8, Acadvl, Acp3, Acta2, Adhfe1, Adi1, Adora1, Adra2b, Adss2, Agxt2, Akap4, Akr1c3, Akr1d1, Akr7a3, Alb, Alpk3, Anapc2, Aox1, Apoa1, Apoa2, ARD1,
Asic3, Asxl1, Tat, Atp5mc1, B3gnt7, Baat, Banf1, Bkgd, Bsg, Bzw1, C1qa, C4bpa, C5h1orf210, C9h2orf69, Capn15, Ccng1, Cd14, Cd302, Cdh17, Ceacam9, Cela1, Ces1c, Ciao2a, Cib2, Cisd1,
Cmbl, Cmpk1, Cops9, Cpb2, Cpq, Cpt1a, Cr1l, Creb1, Creg1, Crem, Crym, Csad, Csrp1, Cth, Ctsc, Cxcl16, Cxcl9, Cyb5a, Cycs, Cyp1a1, Cyp1a2, Cyp2a2, Cyp2c11, Cyp2c22, Cyp3a18,
Cyp3a23-3a1, Dapk1, Ddc, Dhtkd1, Dio1, Uox, Dus1l, Dusp2, Emc6, Enpp2, Ephx1, Erp29, Faap24, Fabp7, Fahd2a, Fbxw5, Fgb, Fh, Fkbp11, Flna, Fmo1, G0s2, Gdi2, Ghdc, Gldc,
Glyatl2, Gpha2, Grm7, Gsta2, Gstm1, Gstt3, Hadh, Hao2, Hikeshi, Hprt1, Hsd17b12, HSD3B, Icam1, Inmt, Insig2, Isca2, Isyna1, Itih3, Itm2c, Kansl1l, Kat2b, Katnbl1, Kcna2, Kdm5b, Khk,
Kif2c, Pnp, Kmt2b, Kynu, Lage3, Ldha, Ldhd, Leng9, LOC100910558, LOC302085, LOC685548, Lrp1, Lrp11, Mal2, Map2k5, Marchf9, Mbd3, Mbl1, Mcee, Mgat3, Mgst1, Mpc1, Mrpl15, Mrpl16, Mrpl17,
Mrps11, Mrps5, Msrb1, Mtch2, Myd88, Ndufb11, Ndufs2, Nedd4, Nedd8, Nipsnap1, Nnt, Npm1, Nptxr, Nrep, Olr59, Orm1, Oxa1l, P4hb, Pabir1, Pah, Papss1, Pbld1, Pck1, Pdia3, Pdia4,
Pemt, Perp, Pfkfb1, Pgrmc1, Pkig, Pld2, Plg, Pmvk, Pold4, Ppa1, Ppm1f, Ppp4r3a, Prdx1, Prdx4, Prkd3, Proc, Prph, Prpsap2, Psma1, Psma2, Psmb2, Psmb3, Psmd11, Ptpn7, Rai14,
Ran, Rarres2, Rbm25l1, Rbm8a, Rdh10, Rdh16, Rida, Rpl39, Rpl6, Rps10, Rps20, Rrp7a, S100b, Sars1, Scn4a, Scp2, Sdf2l1, Sec22b, Selenop, Serf2, Serp1, Serpina3m, Serpina3n, Serpini2, Shmt2,
Sigmar1, Slc10a1, Slc16a1, Slc19a2, Slc27a2, Slc2a2, Slc7a12, Slc7a9, Slpi, Smad5, Smim14, Smpdl3a, Sod2, Spcs3, Spon2, Spp2, Srsf5, Ssr3, Stac3, Stmp1, Sult1a1, Sult1b1, SULT1C1, Sult1e1, Tacr1,
Timm13, Timm21, Timm23, Tln2, Tm4sf4, Tmbim6, Tmed2, Tmem176a, Tmem205, Tmem50a, Tmt1a, Tnf, Tnfrsf11b, Tor1a, Tram1, Trnt1, Tsc22d1, Tst, Ttn, Tuba1b, Txnip, Ugdh, Ugp2, Ugt2b15, Uqcrc2,
Vamp4, Vps29, Vps51, Vtn, Ywhah

Down-regulated or lower (320):
Eef2, Cops4, Slc6a13, Kdelr1, Man1a1, Ctsf, Ltap1, Mtx2, Xylb, Cfap20, C5l1, Vkorc1, Sod1, Apoe, Ier2, Cyp7a1, Psmb10, Psmc2, Serpina11, Atp2b1, Fads1, Pacc1, Ntmt1, Hexa, Klf9,
Pts, Fth1, Urah, C9, Nfib, Atg101, Ubl3, Stap2, Irf2bpl, Rras2, Sptbn1, Nsdhl, Srd5a1, Srsf11, Tpt1, Acox2, Thnsl2, Hmg20b, Bola1, Sat2, Acads, Kmo, Bag3, Timm10, Notch2,
Tmem135, Cd63, Rtcb, Nop53, Azgp1, Ccl6, G6pc1, RGD1565157, Ebp, L3hypdh, Copz1, LOC120101643, Atp5pb, C1qb, Ca3, Nlgn2, Snrnp25, Slc35b3, Gckr, Kctd6, Gnmt, Nudt21, Use1, Glmp, Canx,
Hmgn1, Smpd1, Btg2, Tars1, Inpp5b, Fetub, Hrg, Cd74, Pgk1, Ppp1ca, Vdac2, Pttg1ip, Dpp4, Nfe2l2, Npc2, Hsd17b2, Tpcn1, Sc5d, Adtrp, Pecr, Unc93b1, Pgam1, Clu, Furin, Urod,
RGD1564906, Rbbp7, Sypl1, Gbe1, Arhgef7, Mvd, Pitpnb, Nme1, Ccdc80, Asgr1, Rbis, Slc25a20, Slc25a25, Vdac3, Sub1, Serpina10, C1qc, C2, Laptm4b, Sephs2, Gusb, Ddhd1, Oaf, Ehhadh, Osbpl9,
Sgta, Tubb4b, Zfp36l1, Cxcl12, Psmg1, Myh9, Lrp6, Ppp1r3c, Aspg, Akr1c14, Retsat, Clta, Uqcrh, Cul3, Hspe1, Gk, Abhd2, Psma5, Nop9, Papss2, Akap17a, Carhsp1, Secisbp2l, Apoc1, Rnase4,
Ankrd13c, Stard10, Stt3b, Fcgrt, Camk1, Psmd2, Ei24, Nsmaf, Hspa5, Reep6, Rps8, Atp6v1c1, Adora3, Alad, Prlr, Fmo5, Rack1, Cox5a, Acy1, Rbp1, Rpl12, Pgap2, Zfand6, Hmga2, Rps3a,
Dgat2, Wbp1l, Cideb, Lman1, Id2, Rrbp1, Plpbp, Pccb, Abcc2, Dnpep, Esd, Fabp1, Rps17, Cyp2c6, Gjb1, Polg2, Ube2g2, Osgin1, Comt, Rps19, Hnrnpm, Atp5mc2, Plin3, Acaa1b, Crb3,
Ang, Klf6, Zbtb7a, Nupr1, Fbp1, Apcs, Cyp2e1, Fos, Acox1, Cyp51, Sert1, Acly, Ldhal1, Fads2, Itpa, Snw1, Pgcka1, Tmed9, Serpina3c, Ahcy, Mrps35, Ctsl, Rpl29, Pdcd6ip, Col4a1,
Aldh3a2, Vegfa, Msmo1, Uba2, Psme2, Ibsp, Rps15, Wbp2, Bri3, Gnpnat1, Tagln2, Mpnd, Eif5, Marchf6, Rnaset2, Cxxc5, Tmem11, Adh1c, Popdc2, Cp, Avpr1a, Eci3, Sec11a, Rpl10, Alcam,
F5, Atp1b1, Hspa8, Fasn, Calm2, Stat3, Slco2b1, Acss2, Plbd2, C4bpb, Sarnp, Ftcd, Jun, Rnf130, Lipc, Rpl23, Pgrmc2, Glod4, UGT1A6, Mtarc2, Prodh2, Pigr, Tcp1, Nudt4, Mlycd,
Cdip1, Pyroxd2, Gne, F10, Pon2, Son, Xpo7, Rpsa, Apoa5, Cyp2f4, Sult2a1, Rps6, Phb2, Crat, Ndufs7, Itih4, Ndufb10, Ip6k1, Gck, Cavin3, Commd9, Pon1, RGD1561181, Arhgef3, Jpt2,
Atf3, CES5, Dpys, Napa, Serping1, Nme2, Plaat3, Cdc50a, Lhpp, Atp5mc3, C3, Cdh1, Pxmp2, Glul, Hsd17b6, Ndufa3, Hmgcs1, Plpp3, Med1, Tyrobp
